Citalopram (hydrobromide)_A549
Homo sapiens, Harmonizome dataset Tahoe Therapeutics Tahoe 100M Perturbation Atlas

Citalopram (hydrobromide) perturbation in A549 cell line (Tahoe Therapeutics)

Set type: drug perturbation
Association: gene-drug perturbation associations by differential expression of gene following drug perturbation
Measurement: gene expression by RNA-seq

Increased expression (100):
- IGFBP3 (insulin like growth factor binding protein 3)
- RACK1 (receptor for activated C kinase 1)
- VCL (vinculin)
- THSD4 (thrombospondin type 1 domain containing 4)
- EFNA5 (ephrin A5)
- FTH1 (ferritin heavy chain 1)
- CD55 (CD55 molecule (Cromer blood group))
- NDRG1 (N-myc downstream regulated 1)
- ALCAM (activated leukocyte cell adhesion molecule)
- EGFR (epidermal growth factor receptor)
- ST6GAL2 (ST6 beta-galactoside alpha-2,6-sialyltransferase 2)
- INTS6 (integrator complex subunit 6)
- PDLIM5 (PDZ and LIM domain 5)
- AUTS2 (activator of transcription and developmental regulator AUTS2)
- TNS1 (tensin 1)
- MAML3 (mastermind like transcriptional coactivator 3)
- AADAC (arylacetamide deacetylase)
- PHLDB2 (pleckstrin homology like domain family B member 2)
- EGR1 (early growth response 1)
- HMGA2 (high mobility group AT-hook 2)
- RHCG (Rh family C glycoprotein)
- ZSWIM6 (zinc finger SWIM-type containing 6)
- SP100 (SP100 nuclear body protein)
- SHANK2 (SH3 and multiple ankyrin repeat domains 2)
- PITPNC1 (phosphatidylinositol transfer protein cytoplasmic 1)
- DAPK1 (death associated protein kinase 1)
- SLCO1B3-SLCO1B7 (SLCO1B3-SLCO1B7 readthrough)
- ERN1 (endoplasmic reticulum to nucleus signaling 1)
- SLC25A51 (solute carrier family 25 member 51)
- LMO7 (LIM domain 7)
- KANK1 (KN motif and ankyrin repeat domains 1)
- VEGFA (vascular endothelial growth factor A)
- DOCK5 (dedicator of cytokinesis 5)
- GNB1 (G protein subunit beta 1)
- ABTB3 (ankyrin repeat and BTB domain containing 3)
- NTN4 (netrin 4)
- DSPP (dentin sialophosphoprotein)
- RPS15A (ribosomal protein S15a)
- RAP1GAP2 (RAP1 GTPase activating protein 2)
- BZW1 (basic leucine zipper and W2 domains 1)
- RCOR1 (REST corepressor 1)
- ATXN1 (ataxin 1)
- IGFBP1 (insulin like growth factor binding protein 1)
- FN1 (fibronectin 1)
- EPC2 (enhancer of polycomb 2)
- TFPI (tissue factor pathway inhibitor)
- EXT1 (exostosin glycosyltransferase 1)
- RPL35A (ribosomal protein L35a)
- CDKL5 (cyclin dependent kinase like 5)
- PDE3A (phosphodiesterase 3A)
- PRKCA (protein kinase C alpha)
- CCDC88A (coiled-coil and HOOK domain protein 88A)
- C3orf52 (chromosome 3 open reading frame 52)
- ZC3H12C (zinc finger CCCH-type containing 12C)
- KAT6B (lysine acetyltransferase 6B)
- PGM3 (phosphoglucomutase 3)
- MICAL2 (microtubule associated monooxygenase, calponin and LIM domain containing 2)
- SERF2 (small EDRK-rich factor 2)
- NACA (nascent polypeptide associated complex subunit alpha)
- PTPRM (protein tyrosine phosphatase receptor type M)
- MACF1 (microtubule actin crosslinking factor 1)
- MAP7 (microtubule associated protein 7)
- HIVEP2 (HIVEP zinc finger 2)
- NABP1 (nucleic acid binding protein 1)
- RNF213 (ring finger protein 213)
- BICC1 (BicC family RNA binding protein 1)
- IGSF11 (immunoglobulin superfamily member 11)
- GRB10 (growth factor receptor bound protein 10)
- RFFL (ring finger and FYVE like domain containing E3 ubiquitin protein ligase)
- ITGA3 (integrin subunit alpha 3)
- CEMIP (cell migration inducing hyaluronidase 1)
- EPS8 (EGFR pathway substrate 8, signaling adaptor)
- KLF5 (KLF transcription factor 5)
- RAD51B (RAD51 paralog B)
- TLE4 (TLE family member 4, transcriptional corepressor)
- ZMIZ1 (zinc finger MIZ-type containing 1)
- SHB (SH2 domain containing adaptor protein B)
- UBE2E2 (ubiquitin conjugating enzyme E2 E2)
- CREBBP (CREB binding lysine acetyltransferase)
- EXOSC3 (exosome component 3)
- RND3 (Rho family GTPase 3)
- PPP1R15A (protein phosphatase 1 regulatory subunit 15A)
- CUX1 (cut like homeobox 1)
- MPRIP (myosin phosphatase Rho interacting protein)
- OGDH (oxoglutarate dehydrogenase)
- LOXL2 (lysyl oxidase like 2)
- NCKAP5 (NCK associated protein 5)
- LRRFIP1 (LRR binding FLII interacting protein 1)
- BMP6 (bone morphogenetic protein 6)
- LRMDA (leucine rich melanocyte differentiation associated)
- PALLD (palladin, cytoskeletal associated protein)
- ANXA3 (annexin A3)
- FERMT2 (FERM domain containing kindlin 2)
- KCNMA1 (potassium calcium-activated channel subfamily M alpha 1)
- USP53 (ubiquitin specific peptidase 53)
- HPCAL1 (hippocalcin like 1)
- HNRNPC (heterogeneous nuclear ribonucleoprotein C)
- CLMP (CXADR like cell adhesion molecule)
- BACE2 (beta-secretase 2)
- KRT86 (keratin 86)

Decreased expression (100):
GAPDH, UBC, VIM, RPS27A, TMSB10, SERPINE1, TXNRD1, PABPC1, HSP90AB1, TM4SF1, SMAD3, AHNAK, NPM1, ACTG1, ANXA2, PLOD2, MT2A, EIF4A1, CA12, ARHGAP26, PCBP2, MT1X, FAM107B, TOP2A, NAP1L1,
ASPH, PKM, ENO1, PTMA, RPS16, FLNB, LDHA, RTN4, NAMPT, FNDC3B, FTL, CMIP, DGKD, ARL6IP1, RPS24, EIF1, SPTBN1, ACTN4, CANX, CD44, BIRC6, KRT7, CRIM1, RPL28, KCTD9,
KDM3A, SPAG9, AXL, TRIO, OGA, TNIP1, APP, KYNU, EEF2, RPS6, S100A6, NUCKS1, IMMP2L, STAT1, VEZT, KRT81, CYP24A1, ADAM17, RPL4, ACTR2, USP34, HSP90B1, SLC25A37, BIRC3, AP2B1,
HIF1A, PRKDC, RPL23, ADAM9, TBC1D8, SMYD3, POLR2A, LRPPRC, CA8, UBR5, GRAMD1B, ITGA2, S100A10, RPS3, RPS19, VMP1, STC1, RPS5, PRRC2C, P4HB, NAV2, PTBP3, IGFBP4, AGFG1, PTGS2
